# BRD-K42864285

Organism: Homo sapiens
Source: Harmonizome dataset LINCS L1000 CMAP Chemical Perturbation Consensus Signatures
Set type: small molecule perturbation
Association: gene-small molecule associations by differential expression of gene following small molecule perturbation
Measurement: gene expression by L1000 assay

Increased expression (7):
- CALML4 (calmodulin like 4)
- ZDHHC6 (zDHHC palmitoyltransferase 6)
- APBB2 (amyloid beta precursor protein binding family B member 2)
- DYNC2H1 (dynein cytoplasmic 2 heavy chain 1)
- BORA (BORA aurora kinase A activator)
- FAF1 (Fas associated factor 1)
- SERPINB9 (serpin family B member 9)

Decreased expression (13):
- VPS28 (VPS28 subunit of ESCRT-I)
- ZNF250 (zinc finger protein 250)
- FLRT3 (fibronectin leucine rich transmembrane protein 3)
- ZNF623 (zinc finger protein 623)
- GNAS (GNAS complex locus)
- ADAM10 (ADAM metallopeptidase domain 10)
- SYNGR3 (synaptogyrin 3)
- ITGB6 (integrin subunit beta 6)
- LIMS2 (LIM zinc finger domain containing 2)
- ESRP1 (epithelial splicing regulatory protein 1)
- PSEN2 (presenilin 2)
- KCNK2 (potassium two pore domain channel subfamily K member 2)
- TGFBR2 (transforming growth factor beta receptor 2)
